Gene set: spiradoline
Species: Homo sapiens
Database: Harmonizome dataset LINCS L1000 CMAP Chemical Perturbation Consensus Signatures
Set type: small molecule perturbation
Association: gene-small molecule associations by differential expression of gene following small molecule perturbation
Measurement: gene expression by L1000 assay

Increased expression (2):
CASP2 SLC37A4

Decreased expression (3):
- SNAP25 (synaptosome associated protein 25)
- HSPA8 (heat shock protein family A (Hsp70) member 8)
- IKZF1 (IKAROS family zinc finger 1)
